Organism: Homo sapiens
Source: KnockTF
Method: differential expression after knockdown or knockout of a transcription factor or cofactor; direction is not given

Most changed genes, in the source's order (500):
HYAL4, GJA5, FAIM2, RARB, PAK6, ASZ1, GPD1, ANKFN1, ARSI, WNT10A, MYO7B, EVI2B, MASP2, ADAP1, POM121L9P, NCKAP5, CNGA1, SNORA58, ANKRD1, SYTL5, ABI3BP, HSPB3, TNFSF15, SLC26A9, PTGDS,
GNAT2, EDNRA, TMEM145, INHBC, B3GNT3, C17orf107, NYNRIN, LBH, SDSL, SPINK6, PRICKLE1, BIK, WWC3, TNFSF13B, ULBP2, GLIPR1, FOXD4L1, S100A5, SUPT4H1, ZNF492, PCDHGA8, GAS2L2, RGS7, SPINK5, STXBP6,
NAV3, SYNGR4, FBXO24, HRC, OIT3, LRRTM2, EGR3, CIMIP2B, CYP3A5, CDH3, F2RL1, SLCO1B3, GCNT3, CYP24A1, HNF4A, SRPX, DHH, ACVRL1, CLIC3, MUC17, NLRP11, CACNB4, TLR5, GZMM, MIR221,
PCDHB16, WAS, DLGAP1, TREX2, COL3A1, GALNT9, KLRC2, SUN3, LGALS8, ANKRD24, RAB40AL, DNAI1, CDHR3, CATSPERB, ANK2, CAMP, DEGS2, MZB1, GATM, KLHL38, SRL, NYX, STK31, PABPC1P2, MIR643,
PPIAL4G, PSG2, ACTN3, SPIB, FAM9B, BMF, SLC9A7, PSG5, RANBP3L, ZAP70, LDB3, TAS1R3, CATSPER1, APOBEC3H, EGR2, SLC16A12, LY96, SEMA6B, CLCNKA, STRC, LAMA4, KCNG1, SLC6A15, CYP2C18, OTOF,
IL18RAP, PCDHB10, HAVCR2, OSGIN1, STAC2, IL22RA1, DQX1, ADPRH, PPP1R1C, GABRA2, DHRS4, PKD1L1, KIF7, KRT15, MX2, PSG9, SLITRK6, EFCAB6, AKR1C3, ZNF813, SNORD67, ARHGAP8, FPGT-TNNI3K, C12orf75, TAF7L,
DNAH11, PRAM1, VTRNA1-3, SH3TC2, FAM194C, NTN3, MST1, ZNF467, MIR647, SLC2A14, OLFML1, BCAM, MIR4258, ABCA1, ICA1, GYG2, ACHE, IRAK3, SLC16A10, RBP2, GPX7, PMS2P5, GNRH2, LRRN4, PZP,
PNCK, LGR6, CUZD1, ANP32D, SLIT2, IDI2, KCNE4, SLC5A11, ZDHHC1, CYP3A7, DACT1, CCDC38, WDR72, KLK2, HTRA4, PLA2G1B, FBXW10, GLIS1, TRIM72, KCNE1, SLC47A2, CHRM2, HEPHL1, POTEC, TCEAL2,
PRKG1, AKR1C1, GSPT2, SH2D1B, OR1F2P, PSMB8, SNORD60, MIR554, CPEB1, MIR1296, DDX11L2, CAPNS2, UBE2MP1, MIR4312, USP27X, ITGB4, ADI1, CASS4, MIR3671, MEFV, ZNF707, LRP10, BCHE, C8G, ATL1,
CHST7, EHF, FMOD, CLEC1A, ITGBL1, PDZK1, ATP1B2, CCNA1, TNFSF10, DRC5, C19orf38, IPCEF1, TEKT2, TUBB1, HPX, QPCT, BAIAP2L2, NAPSB, SERPINF1, SPATA4, USP50, ZNF404, MIR99A, PLCD4, SEMA3G,
EGR1, TECTA, AQP5, TNXB, GPR137C, AKAP3, C1QL4, GCNT1, LAT2, ENTPD2, SRPX2, NOX5, SYTL2, LRRC70, NPC1L1, UCHL1, TRIM6, KCNJ2, ESR1, BEST3, ATP6V1C2, PLAU, MMP25, SLC6A13, KCNQ1,
ST6GALNAC2, CAMK2A, DCT, GRHL2, TGM1, MADCAM1, CACNA1I, SYP, IL21R, SHD, FSD1, LHX3, CUX2, SLC26A8, SPARC, PTGFR, CNTFR, AKR1D1, HOXC12, GDAP1L1, POF1B, GALR3, KANK4, ELF5, FAM186B,
PKIB, BRDT, MTTP, MYH15, DENND2A, LPAR4, ROM1, FAM167A, PGM5, LYPD5, KCNJ9, COL6A3, EOMES, FBLN2, TM4SF18, ELOVL7, CAGE1, TMEM74, SPMIP5, DLK2, IL17D, GLIPR1L1, GJC3, LCN15, SLC25A18,
OR51B4, SCN5A, SFTPA2, GLDN, PRG2, C2orf78, HBG2, ADAM32, CACNA1E, C2CD4A, ZNF534, IFIT1B, TCEA3, SYCE1L, RPL31P11, GPSM3, CT62, PTPRVP, OR2S2, AGBL3, CYP39A1, AQP6, SNPH, FERMT3, PRICKLE2,
GRIK5, DDN, MGP, PRSS8, PSD, TM4SF4, RASD1, INO80B, CIMIP2A, F2R, YBX2, MATN3, EFHC2, ARHGDIB, ST6GALNAC1, GATA3, LCT, MPL, ANGPTL6, MYO7A, TCAP, KCND3, STARD7, APH1B, LAMC2,
SLC9A5, CTSS, RSPO3, ZSCAN5A, ZNF763, CXCL10, FGFBP1, CELF5, PI3, UPK1A, RARRES2, HGD, KMO, KIF17, TAF1L, TNFAIP6, ADAM20, BTBD16, HAPLN3, PCDH15, HNMT, XDH, ITGB2, FOXD4, CLEC7A,
CSNK1A1L, TMEM89, PDE6G, SBK2, NTRK1, SRD5A1P1, INSL3, TMED7-TICAM2, GPR137, ZNF497, F3, ITGA7, HSD17B13, SHISA4, GFRA3, SLC39A12, MFAP4, TGM2, SNORD72, MPZL3, MMP7, RXFP1, MAMDC2, P2RX6, TFAP2E,
BCAS4, GNMT, F2RL3, C6orf52, XKRX, MAP7D2, RNF138P1, SPINK4, SNRPF, JOSD2, G6PD, C22orf23, SNX10, DTNA, NT5DC2, SCARF2, CAPN5, RASGRP3, LRRC56, KLK1, SCARNA20, IFI44L, OTUD7A, CNN3, FBN3,
RAB3C, AGR2, DEPDC4, KCND1, CUX1, EREG, SCN1A, PXT1, SLC25A10, MAPK8IP2, CCL28, SESN3, L3MBTL3, MDC1, IGFBP4, SERPINI1, RECK, FILIP1, ROCK1P1, ZNF524, CENPQ, PTPRR, DNAH7, KLHDC7B, EDIL3,
MRM1, MOV10L1, SLC25A24, TMT1A, SNORA75, COPZ2, ABCC8, VSIG2, CYP46A1, NPFFR2, ATP2C2, CHFR, CTTNBP2, FAP, MOXD1, FER1L4, NOS1, TBX15, GGT5, RASL10A, TRIM9, ZC3H12B, NOMO3, NEFM, SACK1E

Perturbed factor: PURA (DataSet_03_444)
